# CRCGN016_MCF10A.WT.HP_24H:D01

Organism: Homo sapiens
Source: Harmonizome dataset Carcinogenome Chemical Perturbation Carcinogenicity Signatures
Set type: small molecule perturbation
Association: gene-small molecule perturbation associations by differential expression of gene following small molecule perturbation
Measurement: gene expression by L1000 assay

1-hydroxyphenazine 100.0 um perturbation at 24 h in MCF10A.WT.HP (Carcinogenome)

Increased expression (64):
ALAS1, MTHFD2, AGR2, PPP1R13B, AARS1, E2F2, GLRX, POLD4, MSRA, ST6GALNAC2, ASNS, PHGDH, TRIB3, CDPF1, NLRP4, CTSL, TXNRD1, CHMP4B, EPN2, NR1H2, APBB2, RBKS, RAP1GAP, GSTZ1, CNRIP1,
NUCB2, KCTD13, SKIC2, UGDH, PCK2, GPC1, CNPY3, PYCR1, COPS7A, APOLD1, PSAT1, FLG, SLURP1, RAMP2, CUL7, TIMM17B, GARS1, GPR17, KCNK7, ADRA2C, DOCK6, TRIB1, DGKB, CFAP44, VSIG2,
EIF4EBP1, ADGRB2, LY6G6C, SARS1, IGHMBP2, CD55, TMEM254, SFI1, KCNK3, SLC7A11, LIN7A, ALOXE3, ELOVL4, SYNGAP1

Decreased expression (44):
UBE2C, STMN1, PLK1, TUBB6, KIF20A, PSRC1, AURKB, AURKA, HOXA5, CCNA2, CDC20, KIF14, ASPM, SMNDC1, BIRC5, TOP2A, FASTKD5, KIF11, CLPX, FABP5, CDCA3, NCAPD2, PCNA, TPX2, IFRD2,
TOPORS, SAP30, OIP5, NUP88, ALDOC, DYNLT3, POLE2, MCM3, PER3, MCM10, BAG1, PLEKHJ1, ENOPH1, TMEM97, NUSAP1, CCNB2, CCNB1, ASF1B, CDK1
